Organism: Homo sapiens
Source: Harmonizome dataset CM4AI KOLF21J CRISPRi Gene Perturbation Atlas
Set type: gene perturbation
Association: gene-gene perturbation associations by differential expression of gene A following perturbation of gene B
Measurement: gene expression by RNA-seq

Increased expression (248):
GPR4, PGBDF, IL5RA, LRRC56, SLC16A6, ASB12, EFNA2, KCNMB1, RFPL2, MKX, ADAMTSL2, ELMO3, FABP1, NCMAP, NTRK1, C19orf73, TNFRSF13B, FGF21, FGF23, NR1H4, MS4A4E, SACK1A, RAB9B, HEATR9, GADL1,
GUCY2D, C2orf78, LDHC, FAM181B, CFAP54, STEAP4, NWD1, NR4A3, RAMP3, CCDC87, PCDHGA11, SPHK1, CPLX1, MMP26, PTGER1, TMEM79, SHISA7, SPNS2, GPR183, TTLL2, PRSS36, PHYHIPL, CCDC38, S100A2, PRSS22,
SLC22A10, LOC107986837, YPEL4, AANAT, HBG2, TRPC7, RHCG, SPRR2F, ACSL5, FOXC1, ZNF441, SPATA22, PHF24, GPAT3, LOC112694756, SPMIP11, SPMIP10, ZC3H11C, EPCIP, C3orf85, ACP4, H2BW2, TENT5D, DEFB131B, RNF227,
FAM228A, C15orf62, MYH13, ADGRG1, TLR7, HLA-DRA, CACNA1S, OR2AT4, CCR6, CFAP99, OASL, LBHD1, RSPH14, MIP, GHRHR, LAMA4, LEKR1, PARVG, CSAG3, TUBA4B, ARMC12, OOSP1, PPM1M, FURIN, C1QTNF1,
ZNF98, GP1BA, GLOD5, CDHR4, SCML1, DNAJC12, OXSM, GOLGA6B, SLC47A1, SLC11A1, CD53, TMED6, GABRR1, ANKRD63, PIH1D2, LRCOL1, NACAD, IL17REL, GAL3ST2, SRRM5, PLAT, RGS11, LCNL1, SLC47A2, ZFPL1,
S100A14, FAM209B, XK, SIGLEC11, SIGLEC16, SPHKAP, PENK, F13B, CFAP126, MYLK2, C4orf36, HLA-DMB, CCNA1, CFB, HTR1B, LSMEM1, SHISA8, ISL2, ZCCHC12, KLK10, FBXO40, FBXO47, ASTL, FSHR, CHRNA9,
SVOP, ITGB3, UFSP1, KCNC2, PXT1, PSTPIP1, CD101, KCNH1, NLRP5, BIN2, FOSB, LPA, MMEL1, BATF2, FZD9, OR14A2, TAS2R46, SCIN, SLC24A4, NOXRED1, IRX1, WBP2NL, PASD1, NEUROD1, PIK3C2G,
HSPB2, BOLL, ITLN2, CD8B, TMIGD2, PTGR3, ANKRD42, ZNF793, TRIM61, ZKSCAN7, PDE1C, MTX2, NRP1, SNTG2, AHRR, PSMD5, DCHS2, ABCA5, ARMCX6, LCMT2, UQCRHL, PRPH2, NDC80, DHX33, SLC68A1,
PCF11, DET1, LGALS1, RPL7L1, EFCAB10, MPPED2, ZMYM6, RFK, ZNRF1, ZNF438, LINC02610, HLA-DQB1, RPN1, ZNF626, MALSU1, TRPM4, CCDC68, F13A1, TMEM181, TSC22D1, FOXB1, MYL3, MTFMT, CRYZL1, SNRPF,
ANKH, PPP1R35, GCA, GARS1, MCFD2, RANBP9, WDR82, SDHAF4, TUT1, TAOK3, CA11, NPC1, IKZF4, TMEM150A, GLCCI1, EXOC2, SCN9A, UHMK1, LNP1, HMGXB3, PDCD2L, LRP8, NUFIP1

Decreased expression (119):
- TMEM278 (transmembrane protein 278)
- ADAMTS9 (ADAM metallopeptidase with thrombospondin type 1 motif 9)
- MICALL2 (MICAL like 2)
- SH3RF2 (SH3 domain containing ring finger 2)
- TRDN (triadin)
- MYO1H (myosin IH)
- NPY (neuropeptide Y)
- DGKG (diacylglycerol kinase gamma)
- MAFF (MAF bZIP transcription factor F)
- CD38 (CD38 molecule)
- ZNF619 (zinc finger protein 619)
- ICAM4 (intercellular adhesion molecule 4 (Landsteiner-Wiener blood group))
- PPP1R36 (protein phosphatase 1 regulatory subunit 36)
- GMIP (GEM interacting protein)
- TMEM45B (transmembrane protein 45B)
- KCNH4 (potassium voltage-gated channel subfamily H member 4)
- DGAT2 (diacylglycerol O-acyltransferase 2)
- ABCD1 (ATP binding cassette subfamily D member 1)
- INHBA (inhibin subunit beta A)
- ENPP3 (ectonucleotide pyrophosphatase/phosphodiesterase 3)
- AGA-DT (AGA divergent transcript)
- H3C4 (H3 clustered histone 4)
- GBA1 (glucosylceramidase beta 1)
- ETFBKMT (electron transfer flavoprotein subunit beta lysine methyltransferase)
- CARMIL3 (capping protein regulator and myosin 1 linker 3)
- SHISAL1 (shisa like 1)
- H1-1 (H1.1 linker histone, cluster member)
- DPY19L2 (dpy-19 like 2)
- CMKLR1 (chemerin chemokine-like receptor 1)
- GPR87 (G protein-coupled receptor 87)
- MYOCD (myocardin)
- OPLAH (5-oxoprolinase, ATP-hydrolysing)
- NPNT (nephronectin)
- ZIC1 (Zic family zinc finger 1)
- PCDHB16 (protocadherin beta 16)
- EFHB (EF-hand domain family member B)
- LURAP1 (leucine rich adaptor protein 1)
- REEP6 (receptor accessory protein 6)
- LPAR6 (lysophosphatidic acid receptor 6)
- PLSCR2 (phospholipid scramblase 2)
- MESP2 (mesoderm posterior bHLH transcription factor 2)
- ACOX2 (acyl-CoA oxidase 2)
- TTYH2 (tweety family member 2)
- FMO3 (flavin containing dimethylaniline monoxygenase 3)
- PIK3IP1 (phosphoinositide-3-kinase interacting protein 1)
- INHA (inhibin subunit alpha)
- LHX8 (LIM homeobox 8)
- CCDC74B (coiled-coil domain containing 74B)
- AQP3 (aquaporin 3 (Gill blood group))
- KCNJ13 (potassium inwardly rectifying channel subfamily J member 13)
- SHANK1 (SH3 and multiple ankyrin repeat domains 1)
- RFX4 (regulatory factor X4)
- NBPF20 (NBPF member 20)
- CLEC4A (C-type lectin domain family 4 member A)
- SOWAHD (sosondowah ankyrin repeat domain family member D)
- GPR108 (G protein-coupled receptor 108)
- TEN1 (TEN1 subunit of CST complex)
- ENPEP (glutamyl aminopeptidase)
- ALKBH8 (alkB homolog 8, tRNA methyltransferase)
- SLC17A9 (solute carrier family 17 member 9)
- TMEM107 (transmembrane protein 107)
- NUDCD1 (NudC domain containing 1)
- CEP41 (centrosomal protein 41)
- C1D (C1D nuclear receptor corepressor)
- YKT6 (YKT6 vesicular SNARE protein)
- MSANTD7 (Myb/SANT DNA binding domain containing 7)
- SLC25A14 (solute carrier family 25 member 14)
- ZBTB32 (zinc finger and BTB domain containing 32)
- ZFP69B (ZFP69 zinc finger protein B)
- SYNE2 (spectrin repeat containing nuclear envelope protein 2)
- SOX3 (SRY-box transcription factor 3)
- C12orf75 (chromosome 12 open reading frame 75)
- UCHL3 (ubiquitin C-terminal hydrolase L3)
- PKIA (cAMP-dependent protein kinase inhibitor alpha)
- SMO (smoothened, frizzled class receptor)
- ZNF10 (zinc finger protein 10)
- CNNM2 (cyclin and CBS domain divalent metal cation transport mediator 2)
- GABRP (gamma-aminobutyric acid type A receptor subunit pi)
- ARFIP2 (ARF interacting protein 2)
- USP19 (ubiquitin specific peptidase 19)
- NBEA (neurobeachin)
- ETF1 (eukaryotic translation termination factor 1)
- ZNF571 (zinc finger protein 571)
- IL20RA (interleukin 20 receptor subunit alpha)
- HSD17B2 (hydroxysteroid 17-beta dehydrogenase 2)
- NEK11 (NIMA related kinase 11)
- C2CD3 (C2 domain containing 3 centriole elongation regulator)
- SEC31B (SEC31 homolog B, COPII component)
- LIMD1 (LIM domain containing 1)
- ZFP2 (ZFP2 zinc finger protein)
- UBIAD1 (UbiA prenyltransferase domain containing 1)
- IPO8 (importin 8)
- SPDYE2 (speedy/RINGO cell cycle regulator family member E2)
- IRAK4 (interleukin 1 receptor associated kinase 4)
- SIRPA (signal regulatory protein alpha)
- RIC1 (RIC1 partner of RAB6A GEF complex)
- VPS26A (VPS26 retromer complex component A)
- HERC5 (HECT and RLD domain containing E3 ubiquitin protein ligase 5)
- DDX51 (DEAD-box helicase 51)
- STRADA (STE20 related adaptor alpha)
- DYDC2 (DPY30 domain containing 2)
- UNC45A (unc-45 myosin chaperone A)
- ZNF672 (zinc finger protein 672)
- CKMT1B (creatine kinase, mitochondrial 1B)
- RTN4 (reticulon 4)
- IQCH (IQ motif containing H)
- IGF2BP3 (insulin like growth factor 2 mRNA binding protein 3)
- DPPA4 (developmental pluripotency associated 4)
- ZNF649 (zinc finger protein 649)
- ZC3H7B (zinc finger CCCH-type containing 7B)
- C2orf42 (chromosome 2 open reading frame 42)
- UNC5B (unc-5 netrin receptor B)
- IK (IK cytokine)
- TMEM54 (transmembrane protein 54)
- SSBP2 (single stranded DNA binding protein 2)
- CCDC174 (coiled-coil domain containing 174)
- CD81 (CD81 molecule)
- GTF3C5 (general transcription factor IIIC subunit 5)
- ZNF20 (zinc finger protein 20)

Gene set: NUP133
nucleoporin 133kDa. The nuclear envelope creates distinct nuclear and cytoplasmic compartments in eukaryotic cells. It consists of two concentric membranes perforated by nuclear pores, large protein complexes that form aqueous channels to regulate the flow of macromolecules between the nucleus and the cytoplasm. These complexes are composed of at least 100 different polypeptide subunits, many of which belong to the nucleoporin family. The nucleoporin protein encoded by this gene displays evolutionarily conserved interactions with other nucleoporins. This protein, which localizes to both sides of the nuclear pore complex at interphase, remains associated with the complex during mitosis and is targeted at early stages to the reforming nuclear envelope. This protein also localizes to kinetochores of mitotic cells. [provided by RefSeq, Jul 2008] (NCBI Entrez Gene Database, 55746)
